# Hippuric-Acid

Organism: Homo sapiens
Source: Enrichr library LINCS L1000 Chem Pert Consensus Sigs
Set type: genes differentially expressed after treatment with a drug or compound
Resource: https://maayanlab.cloud/sigcom-lincs/#/Download

Up-regulated or higher (247):
ACKR1 SIRT3 COCH QDPR TBC1D1 OAT CEACAM1 SLC6A14 TGM2 MT1E GAL SPARCL1 FOXO1 CNN1 TARBP1 CD9 CCND2 CX3CL1 SPTBN1 CKB UBE2M HMGCS1 LTF SOD2 EAPP
STK26 GREB1 CCDC86 CNN3 CD19 EMP3 RALB SMAD1 CXCL3 TCL1A NOTCH3 COL6A3 POU2AF1 TMC5 HSPG2 MSX1 TPM2 MT1G EFHD2 ITGA6 ANPEP SH3BP4 GZMB MYH11 CHMP4A
LTB BCL3 SCUBE2 GUCY1A1 MXRA7 CD8A HAT1 RELB THBD ITGB1BP1 SRC NTS MME SULT1A1 GABRP CXCL6 SEC14L2 MMP12 GOLM1 PLAC8 NME4 GPM6B RSRC1 KLK3 CAV1
AZGP1 POSTN FADS2 CDC20 POU4F1 DNMT3A TMX4 LEF1 CXCL13 ESD FABP5 TARP COL15A1 ITPR2 MYLK E2F2 TAPBP YBX3 SAT1 MMP9 ST6GAL1 EIF5A MSMB SLC6A8 FCN1
IGFBP5 DBN1 TNC PAGE4 GSTP1 YME1L1 ESR1 ACSL3 CCL21 AGR2 CAV2 SLC22A4 COL3A1 PLPP3 CXCL9 RGS5 GNAS TCF4 NEBL STEAP1 ZNF586 TAGLN TMEM135 PARM1 CXCL5
TNS1 KRT15 PITPNC1 GLUL NPY HLA-DQA1 CHRDL1 ACOT7 FN1 CD93 MEOX2 RARRES1 CLU ISL1 SMARCA1 TGFBI RPS4Y1 TBC1D9 LXN JADE2 ASPN CSGALNACT1 TBX3 CXCL12 PLVAP
FIS1 SPOCK1 BAG2 SOX9 S100A10 SORBS2 SORBS1 DCLK1 CXCL2 MICALL1 PCP4 NEFH OLFM4 IKZF1 PCDH9 BACH2 CCL18 TOP1 ADAMDEC1 THY1 PTGER3 ROBO1 SLC26A3 VEGFA MGP
FKBP11 VPREB3 NRIP3 SFRP1 ADGRL4 PAEP HMG20B CAPZB CXCL8 FGF13 ADGRE5 S100P LTBP1 STOM PRDX2 DLX2 SMCO4 AOC3 CCL20 PGAM1 SERPINB9 ARF3 HMGB1 CHPT1 G0S2
KANK2 GM2A ERG CXCL1 MYO5C SERPINA3 BIRC3 ENPP2 ZBED1 CD320 FTO CNOT4 CKS2 CIAO3 EDNRA ACTG2 CXCL14 LGALS2 TCIM EFNB2 AUH DES RUBCNL TGFB1I1 GEM
CD52 ID3 CA2 CCL19 SELENOP KCNMB1 CD59 UCP2 PRKCB NUSAP1 RNF167 SERPINI1 TNFAIP3 R3HDM4 PAK1 SLC16A1 TXNL4A KLK2 CD79A NKX3-1 NR3C1 KRT81

Down-regulated or lower (245):
ABCC10, ABCC4, ABLIM1, ACKR3, ACSL1, ADAM9, ADCY7, ADGRG6, ADM, ADO, AHR, AKR1B10, ALCAM, ALOX5AP, AMIGO2, ANKRD1, AQP3, AREG, ASS1, BEX1, BEX3, BHLHE41, BIN1, CASP10, CASP2,
CBS, CD163, CD55, CDC42BPA, CDR2L, CEMIP, CFH, CHAC1, CITED2, CLDN16, CLEC11A, CLEC2B, CLIC5, COQ8A, CRCT1, CRIP2, CRK, CRTAC1, CSTF2T, CXADR, CYP1A1, CYP2E1, DAAM1, DAB2, DAPK1,
DCT, DHRS2, DHX32, DKK1, DKK2, DNAJC6, DSC1, DUSP1, DUSP2, E2F3, EEF1A2, EGR2, EIF3M, ELF3, EML1, EMX2, ETFA, EVI2A, EXT1, F2RL1, FCER1A, FCGBP, FCGR2A, FCGR2B, FCGR2C,
FEZ1, FLG, FOLR1, FOXF2, GDF15, GGT1, GLDC, GNA15, GNAQ, GOLGA8A, GPM6A, GPR137B, GPX3, GYPC, HELLS, HOPX, HOXD1, HPGD, HS3ST1, HSD17B2, HSPA12A, HSPA8, HTATIP2, IFI44, INSM1,
IPO7, ITGBL1, ITM2A, JPT1, JUP, KCNJ15, L1CAM, LAMP5, LAPTM4B, LIMCH1, LMBRD1, LMO2, LY6E, LY96, MACF1, MAGEA3, MAGEA6, MAGEC2, MAL, MAMLD1, ME1, MEF2C, MN1, MORC4, MPDZ,
MSLN, MUC16, MYH2, MYL1, MYL2, MYO6, MYOF, MYOT, MYRF, NAV3, NDRG1, NEUROD1, NFASC, NMRK1, NMU, NRCAM, NUP85, NXN, OXA1L, OXTR, PAX6, PCSK1N, PDE4DIP, PDGFRA, PDZD2,
PERP, PFKL, PHTF2, PLA2G4A, PLAAT3, PLEKHM1, PLPPR1, PODXL, PPARG, PPL, PPP1R3C, PRKCQ, PRRG1, PSMB4, PTCH1, PTP4A3, PTPN13, PTPRZ1, PTTG1IP, PUF60, QKI, RAB11FIP2, RAB29, RANBP9, RBM34,
RCAN2, RECK, RELN, RHOBTB3, RIPK4, RNASE1, RNH1, RRAS2, S100A8, SAMSN1, SCARB2, SCGB2A1, SDC1, SERPINB2, SFN, SGK1, SIK1, SLC38A1, SLC38A2, SLC7A11, SLN, SLPI, SNX11, SPINK1, SPINK2,
SPON1, SPON2, SPRR2B, SSX1, ST18, ST3GAL5, STK17A, SUCO, TACSTD2, TDO2, TENM1, TFAP2C, THBS1, THBS2, TIMM9, TM4SF4, TM9SF3, TMEM259, TMEM45A, TNFSF4, TNNT1, TOB1, TOX, TRIM16, TST,
TTN, TUBA4A, TUBB2A, TUFT1, TXNDC9, TYRP1, UBE2E1, UGT2B15, UPK1A, UXT, VNN1, VSIG4, WNT5A, WT1, WWC1, ZDHHC13, ZFPM2, ZIC1, ZMAT3, ZNF665
